Organism: Homo sapiens
Source: Enrichr library LINCS L1000 Chem Pert
Set type: genes differentially expressed after treatment with a drug or compound
Resource: https://clue.io/

Up-regulated or higher (51):
- CD9 (CD9 molecule)
- LTF (lactotransferrin)
- FCER1G (Fc epsilon receptor Ig)
- QPRT (quinolinate phosphoribosyltransferase)
- TBX3 (T-box transcription factor 3)
- ALDH1A2 (aldehyde dehydrogenase 1 family member A2)
- ITPKB (inositol-trisphosphate 3-kinase B)
- CD93 (CD93 molecule)
- TIE1 (tyrosine kinase with immunoglobulin like and EGF like domains 1)
- WT1 (WT1 transcription factor)
- PDGFC (platelet derived growth factor C)
- LEF1 (lymphoid enhancer binding factor 1)
- SQSTM1 (sequestosome 1)
- MMP7 (matrix metallopeptidase 7)
- LCN2 (lipocalin 2)
- RHOC (ras homolog family member C)
- TBXA2R (thromboxane A2 receptor)
- VGLL4 (vestigial like family member 4)
- TMEM158 (transmembrane protein 158)
- CX3CR1 (C-X3-C motif chemokine receptor 1)
- ACTN1 (actinin alpha 1)
- PODXL (podocalyxin like)
- DNAJB2 (DnaJ heat shock protein family (Hsp40) member B2)
- SERPINA1 (serpin family A member 1)
- HSPB8 (heat shock protein family B (small) member 8)
- DEGS1 (delta 4-desaturase, sphingolipid 1)
- CCL5 (C-C motif chemokine ligand 5)
- NDUFA10 (NADH:ubiquinone oxidoreductase subunit A10)
- IL33R (interleukin 33 receptor)
- SLC75A1 (solute carrier family 75 member 1)
- ELOVL5 (ELOVL fatty acid elongase 5)
- NOSIP (nitric oxide synthase interacting protein)
- PNMA8A (PNMA family member 8A)
- VTCN1 (V-set domain containing T cell activation inhibitor 1)
- FTH1 (ferritin heavy chain 1)
- VAMP8 (vesicle associated membrane protein 8)
- ITGB3 (integrin subunit beta 3)
- ESR1 (estrogen receptor 1)
- CCDC86 (coiled-coil domain containing 86)
- GPRC5B (G protein-coupled receptor class C group 5 member B)
- PIP (prolactin induced protein)
- PHLDA2 (pleckstrin homology like domain family A member 2)
- TRPS1 (transcriptional repressor GATA binding 1)
- PON2 (paraoxonase 2)
- GATA3 (GATA binding protein 3)
- EXOSC4 (exosome component 4)
- NT5E (5'-nucleotidase ecto)
- BAG3 (BAG cochaperone 3)
- HSPA1A (heat shock protein family A (Hsp70) member 1A)
- CHI3L1 (chitinase 3 like 1)
- TM9SF3 (transmembrane 9 superfamily member 3)

Down-regulated or lower (54):
ACTA2, AKR1B1, AKR1B10, AKR1C1, AKR1C2, AKR1C3, CAP2, CCN2, CD46, CD59, CDK1, CHEK2, COL3A1, CXCL9, CYB5A, DAPK1, DCN, DHRS2, DPYD, DUSP11, ENPP4, FABP5, FBLN5, FXYD3, GTPBP8,
ID1, IGF1R, IGKV4-1, IMPA2, KCNJ2, KRT13, KRT6A, KRT6B, LRRC17, MAGEA3, MAGEA6, MARCKS, MSH6, NEBL, NEDD9, PACSIN3, PCDH9, PLAGL1, PXMP2, RNASE4, SEL1L3, SERPINB3, SPP1, SST, TMEM50B,
TOP2A, TXNDC15, UBE2C, UCKL1

Gene set: LJP008 HEPG2 24H-GSK-461364-0.37
